Organism: Homo sapiens
Source: Enrichr library RummaGEO DrugPerturbations 2025
Set type: genes differentially expressed after treatment with a drug or compound
Resource: https://rummageo.com/

Up-regulated or higher (1073):
AARS1, AASS, ABCA5, ABCC4, ABHD12, ABHD14B, ABHD2, ABHD3, ABHD4, ABLIM3, ABRAXAS1, ACAA1, ACADVL, ACAP2, ACTG1, ACTG2, ACTN1, ACVR1B, ACYP1, ADAM10, ADAM11, ADAM9, ADCK2, ADGRB2, ADGRG1,
ADM2, ADNP2, ADPRM, AEN, AGBL5, AHCYL2, AHR, AIG1, AKAP8L, AKR1C1, ALAS1, ALCAM, ALDH1A3, ALDH2, ALDH3A2, ALDH6A1, ALKBH3, ALPK1, AMFR, AMZ2, ANKH, ANKHD1, ANKMY2, ANKRA2, ANO10,
ANO6, ANP32B, AP2B1, APBB2, APLP2, APMAP, APOD, APPL1, ARAP2, ARF1, ARFGAP3, ARG2, ARHGAP26, ARHGAP29, ARHGAP44, ARHGAP6, ARHGEF2, ARHGEF40, ARL4C, ARL8A, ARPC5L, ARPIN-AP3S2, ARSG, ASAP3, ASNS,
ASPH, ASS1, ATF4, ATF6, ATF7, ATP11B, ATP2C2, ATP6V1F, ATP6V1H, ATP8B1, ATP8B2, ATRNL1, ATXN2L, ATXN3, AURKAIP1, AZIN2, B2M, B4GALNT1, B4GALT1, B4GALT3, BAHD1, BAIAP2L1, BAIAP3, BAK1, BAX,
BBC3, BCAP29, BCAS4, BCL2L1, BCL2L13, BCL3, BCL7A, BDKRB2, BET1L, BEX2, BEX4, BIN1, BLTP3A, BLVRA, BLVRB, BMAL1, BMF, BRAF, BRD4, BRIP1, BTG2, BTN2A1, BTN3A1, C17orf107, C19orf81,
C22orf23, C22orf39, C9orf72, C9orf85, CA1, CACNG4, CALCOCO2, CALU, CAMK2D, CAMLG, CAMSAP2, CAMTA1, CAPN2, CAPN5, CARMIL1, CASC3, CASK, CASTOR1, CBFA2T2, CBX4, CCDC107, CCDC90B, CCNB1IP1, CCPG1, CD2AP,
CD55, CD63, CD99, CDC14A, CDK6, CDKN1C, CDKN2AIP, CDON, CDPF1, CDR2, CDYL2, CEBPB, CEBPG, CECR2, CEP170, CEP85L, CFAP36, CFAP73, CHCHD10, CHMP4C, CHORDC1, CHRNA2, CHST15, CHST3, CIAO2B,
CIZ1, CLDN12, CLDN7, CLIC4, CLIP1, CNIH1, CNNM4, CNOT6L, CNPY3, COBLL1, COG1, COG5, COG6, COL16A1, COPA, COPG1, COX7A2L, CPEB2, CPEB3, CPEB4, CPNE1, CPQ, CREB3L2, CREBRF, CREG1,
CRIM1, CRLF3, CRTC2, CRTC3, CRY2, CRYBG1, CSNK2A2, CTBS, CTDSP2, CTIF, CTNNA1, CTSL, CUL7, CYFIP1, CYP1A1, CYSTM1, DALRD3, DAPK2, DCAF10, DDHD2, DDIT3, DDIT4, DDOST, DDX59, DDX60,
DDX60L, DEPP1, DHCR24, DHPS, DIXDC1, DLGAP4, DMGDH, DNAJB9, DNAJC10, DNAJC4, DNAL4, DNASE2, DOCK1, DOCK3, DORIP1, DPEP2, DPY19L3, DRAM2, DRAP1, DSG2, DUS4L, DUSP4, DXO, DYM, ECH1,
ECI1, EDA, EDC3, EDEM2, EEA1, EEIG1, EFNA5, EGF, EGFL7, EIF1, EIF2D, EIF3C, EIF4A2, EIF4E3, EIF4EBP3, ELAPOR2, ELF4, ELMO2, ELOVL5, ELOVL7, EMD, EML2, ENC1, EOLA1, EOLA2,
EPB41, EPB41L5, EPOR, EPRS1, EPS15, ERAP1, ERBB3, ERBIN, ERC2, ERICH1, ERICH2, ERLEC1, ERMP1, ERN1, ERO1B, ERP29, ERP44, ERRFI1, ESRP1, ESYT1, EXOSC1, EXT2, F5, FAAH2, FAHD2A,
FAM114A1, FAM120AOS, FAM169A, FAM174B, FAM177A1, FAM227B, FAM3C, FAM43A, FANCE, FBXL5, FBXO16, FBXO22, FBXO25, FBXO42, FBXW11, FCHO2, FDXR, FEM1B, FERMT2, FGD4, FGF13, FGG, FHDC1, FHIP1A, FKBP5,
FLII, FLOT1, FLVCR2, FNDC3A, FNIP1, FOXJ2, FOXO1, FOXP1, FRS3, FSBP, FSIP1, FTH1, FURIN, FUT1, FXYD3, FYCO1, FYN, FYRD1, FZD7, FZR1, GAB2, GABARAPL1, GADD45A, GALNT15, GANAB,
GARRE1, GARS1, GCAT, GCLM, GDF15, GFPT1, GHITM, GID4, GIT1, GLT8D1, GLYATL1, GLYATL2, GNA13, GNAQ, GNB5, GNL1, GOLGA2, GOLGA4, GOLM1, GOLT1A, GOSR1, GPCPD1, GPNMB, GPX4, GPX8,
GRID1, GRID2IP, GRK2, GSN, GTF2IRD1, GTPBP1, GTPBP2, GXYLT1, H1-0, H1-2, H2AC25, H2AC6, H3C13, HAGH, HAUS4, HAX1, HBEGF, HDGFL3, HDLBP, HEBP2, HECA, HERC4, HERC5, HERPUD1, HES6,
HEXA, HINT2, HINT3, HIPK3, HLA-A, HLA-B, HLA-E, HLCS, HMGCL, HMGXB3, HMOX1, HNRNPH3, HOMER2, HOXB9, HPGD, HPS3, HS1BP3, HSD17B14, HSPA13, HSPA5, HSPA9, HTATIP2, HYOU1, IBTK, ICA1L,
ID3, IDH1, IER5, IFI27L2, IFRD1, IFT52, IGBP1, IL13RA1, IL1R1, IL6R, INPP4B, INPP5J, INPP5K, INTS6, IQGAP1, IQGAP2, IRF2, IRF2BP2, IRF6, IRS2, ISCU, ITCH, ITGA3, ITGA5, ITGA6,
ITGAV, ITM2C, ITSN2, JAZF1, JMY, JTB, KAZALD1, KCMF1, KCNG1, KCNG3, KCNH2, KCNMA1, KCNQ1, KCTD18, KCTD9, KDM1B, KDM7A, KDSR, KIAA0040, KIAA1191, KLC4, KLF11, KLF4, KLHDC10, KLHDC2,
KLHDC9, KLHL24, KLHL36, KLHL5, KLK2, KLK4, KLKB1, KREMEN1, KRT75, L3MBTL3, LAMB1, LAMC1, LANCL1, LARP1B, LARP6, LATS2, LCN2, LHPP, LIFR, LIMCH1, LIN54, LIX1L, LMAN1, LMNA, LMO4,
LONP1, LONRF1, LONRF2, LPAR3, LPGAT1, LPXN, LRATD2, LRIG1, LRP11, LRRC1, LRRC28, LRRC36, LRRFIP2, LSM14A, LURAP1L, LZTS3, MAFG, MAGED2, MAL2, MAN1A1, MAN2B1, MANBA, MAP1LC3A, MAP1LC3B, MAP3K10,
MAP4, MAP7D1, MAP9, MAPK6, MAPRE3, MARK1, MARK4, MARS1, MBOAT2, MCFD2, MCPH1, MCUR1, MDM2, MED30, MEF2D, MEGF9, MERTK, MESP1, METRNL, MFHAS1, MGAT4A, MICALL1, MID1IP1, MID2, MIDEAS,
MIGA1, MKNK2, MMAB, MMP1, MMS19, MNX1, MOCOS, MOGAT1, MORC4, MORN3, MOSPD2, MRPL10, MRPL37, MT1F, MT1G, MT2A, MTHFD1L, MTHFD2, MTMR3, MTMR9, MTX3, MUS81, MVP, MYDGF, MYO1D,
MYO5B, N4BP2L2, NACA, NANS, NATD1, NBAS, NBPF1, NCKAP1, NEBL, NEK3, NELFE, NFE2L1, NFE2L2, NFIL3, NFKBIA, NFKBIL1, NHLRC3, NHSL3, NIBAN1, NINJ1, NIPA1, NKX3-1, NOA1, NOB1, NOMO1,
NOMO2, NPC1, NQO1, NQO2, NR1D2, NR3C2, NRF1, NSD3, NTN4, NUCB1, NUCB2, NUDT2, NUPR1, NXF2, NXF2B, OCRL, OPTN, OS9, OSBP, OSBPL6, OSGIN2, OTUD1, OTULIN, OTULINL, P2RX4,
P4HA2, P4HB, PACS1, PACSIN2, PALM2AKAP2, PANK3, PARD3, PATL1, PBRM1, PCBP4, PCCA, PCDH1, PCDHB16, PCGF5, PCK2, PCM1, PDE10A, PDE2A, PDGFA, PDIA5, PDZD8, PEA15, PECR, PEDS1, PELI2,
PEX14, PEX16, PFKFB2, PGM3, PHF1, PHF21A, PHF24, PHF7, PHGDH, PHLDA3, PHLDB2, PIGU, PIK3CA, PIR, PLA2G12A, PLD3, PLEKHA2, PLEKHA5, PLEKHG1, PLEKHH2, PLK3, PLPP5, PLXNA2, PMM1, PNMA1,
POLR1H, POPDC1, POTEH, PPARG, PPIB, PPIC, PPM1E, PPM1L, PPM1M, PPP1CB, PPP1R11, PPP1R15A, PPP1R15B, PPP1R26, PRAG1, PRDM4, PRDX5, PRG2, PRICKLE1, PRKCA, PRKCH, PRNP, PROS1, PRSS16, PRSS58,
PRXL2C, PSAT1, PSMD8, PTCH1, PTK7, PTP4A2, PTPDC1, PTPN12, PTPN9, PTPRJ, PTPRK, PTPRM, PXDC1, PXK, PYGB, QKI, R3HDM2, RAB11FIP1, RAB11FIP5, RAB12, RAB20, RAB21, RAB24, RAB27A, RAB39B,
RAB3B, RAB3GAP1, RAB3GAP2, RAB3IL1, RAB3IP, RAB5A, RABGAP1, RABGAP1L, RABGEF1, RACK1, RAD54L2, RAI2, RALGPS2, RAPH1, RASSF3, RB1CC1, RBCK1, RBL2, RBM20, RBM24, RCBTB1, RESF1, RETREG1, RETSAT, RFFL,
RFNG, RFX7, RGS3, RHBDD2, RHOQ, RHOU, RMND5A, RNF103, RNF144B, RNF150, RNF169, RNF181, RNF187, RNF19A, RNF19B, RNF214, RNF41, RORA, RORC, RPL11, RPL15, RPL28, RPL3, RPL37, RPS27,
RPS6KA2, RPS6KA5, RPUSD3, RRAGD, RRAS, RRAS2, RRM2B, RTCA, RTL5, RTN3, RTN4, RUSF1, S100A11, S100P, SAMD8, SANBR, SARS1, SAT2, SAV1, SCAP, SCD5, SCRN1, SDC1, SDCBP, SDSL,
SEC11C, SEC14L1, SEC14L2, SEC23B, SEC24A, SEC24D, SEC61A1, SEC61B, SEC63, SEL1L, SEL1L3, SENP7, SEPTIN10, SEPTIN5, SERINC5, SERP1, SERPINE2, SESN2, SESTD1, SFTPA2, SGTB, SH3BGRL, SH3BP4, SH3GLB1, SH3KBP1,
SH3PXD2A, SH3TC1, SHC1, SHMT2, SIAH1, SIPA1, SIPA1L2, SIRT2, SLC16A1, SLC16A9, SLC17A5, SLC19A2, SLC1A5, SLC22A15, SLC25A33, SLC25A36, SLC25A38, SLC25A40, SLC31A1, SLC33A1, SLC35F6, SLC38A1, SLC38A4, SLC3A2, SLC41A3,
SLC43A1, SLC45A3, SLC48A1, SLC4A11, SLC50A1, SLC67A1, SLC7A11, SLC7A2, SLC7A8, SLC9A1, SLC9D1, SLFN5, SMAD1, SMAD9, SMIM10L2B, SMIM13, SMIM14, SMIM29, SMURF2, SNAP91, SNAPC2, SND1, SNTA1, SNX25, SNX3,
SNX30, SOCS2, SOCS4, SOWAHC, SPATA18, SPATS2L, SPDEF, SPINT1, SPIRE1, SRD5A1, SRGAP2B, SRPRA, SRSF4, SSR2, SSR3, ST6GALNAC1, STARD10, STAT3, STC2, STEAP4, STK16, STK32A, STK39, STK40, STOM,
STRN, STX17, STX3, STX5, STXBP1, STYK1, STYXL2, SUPT3H, SVIL, SWI5, SYNE3, SYT7, TAB3, TACC1, TADA3, TAF6, TANGO2, TAOK3, TAPBP, TATDN3, TAX1BP1, TBC1D1, TBC1D22B, TBC1D8, TBCB,
TBPL1, TCEA1, TCP11, TEAD3, TES, TFE3, TGFA, TGFBR3, TGOLN2, THAP5, THBS1, TIFA, TKT, TLCD2, TLCD4, TLCD5, TMCC1, TMCC3, TMED5, TMED9, TMEM120A, TMEM125, TMEM128, TMEM219, TMEM258,
TMEM267, TMEM42, TMEM65, TMEM8B, TMF1, TMPRSS2, TNFAIP8, TNFRSF10B, TNFRSF1A, TNFRSF21, TNPO1, TOGARAM1, TPD52L1, TPPP, TRAF3IP2, TRANK1, TRAPPC9, TRIB3, TRIM11, TRIM16, TRIM37, TRIM4, TRIP10, TRMT112, TRPC1,
TRPM8, TRPV6, TSKU, TSLP, TSPAN7, TTC39A, TTC39B, TTLL1, TUBE1, TULP3, TVP23C-CDRT4, TWF2, UAP1, UBE2E2, UBE2H, UBE2QL1, UBE2R2, UBXN1, UBXN4, UGDH, ULBP1, ULBP2, UPP1, USO1, USP25,
USP3, UTY, VAT1, VEGFA, VIM, VIRMA, VMA22, VPS37A, VPS37D, VPS39, VSIG2, VWA5A, WAC, WARS1, WASF2, WASL, WBP2, WDFY1, WDR1, WDR41, WDR45, WHR1, WIPI1, WNT4, WSB2,
WWP1, XAB2, XBP1, XIAP, XKR9, XPC, XPOT, XPR1, XRRA1, YARS1, YES1, YPEL3, YPEL5, ZBTB16, ZBTB22, ZBTB8A, ZCCHC9, ZFAND1, ZFAND3, ZFAND6, ZFP90, ZFPL1, ZFPM2, ZFYVE1, ZFYVE9,
ZMAT3, ZMYND12, ZNF165, ZNF274, ZNF277, ZNF350, ZNF367, ZNF385A, ZNF419, ZNF496, ZNF532, ZNF554, ZNF555, ZNF558, ZNF581, ZNF598, ZNF641, ZNF677, ZNF75D, ZNF808, ZNF844, ZSCAN18, ZXDB

Down-regulated or lower (964):
ABCA1, ABCA12, ACAD10, ACKR3, ACP3, ACTR5, ACTRT3, ADGRA3, ADGRG6, AFG2A, AGK, AGL, AHSA1, AIDA, AIF1, AK9, AKT1, ALDH1B1, ALG1, ALG10B, ALG3, ALG6, ALG8, AMACR, AMMECR1,
AMOTL1, ANAPC1, ANAPC2, ANAPC5, ANAPC7, ANGEL2, ANKRD28, ANTXR1, AP1G1, AP1S3, AP2M1, APEH, APEX1, APLN, ARHGAP10, ARHGAP28, ARHGAP30, ARHGAP32, ARHGAP42, ARID2, ARMC6, ARMH3, ARRDC4, ASF1B, ATAD5,
ATIC, ATL3, ATP11A, ATP13A3, ATP1B1, ATP2A2, ATP2B1, ATP5MC1, AUTS2, BAG1, BARD1, BBS10, BCCIP, BCDIN3D, BCHE, BCL9, BCLAF1, BCS1L, BLM, BLTP2, BMX, BPHL, BRCA1, BRCA2, BRCC3,
BRI3BP, BROX, BUB1B, BYSL, C21orf58, C2CD3, CAAP1, CABLES1, CALD1, CALML4, CAMK2N1, CAMKK2, CARS2, CASP2, CASTOR2, CBLN2, CBX6, CCAR1, CCAR2, CCDC127, CCDC137, CCDC138, CCDC177, CCDC185, CCDC86,
CCND1, CCNE2, CCNF, CCT2, CCT3, CCT6A, CD200, CD44, CDC25A, CDC45, CDC6, CDC7, CDCA7, CDH26, CDK4, CDK5R1, CELSR3, CENPM, CENPO, CENPX, CEP162, CEP78, CERS4, CHAF1A, CHD4,
CHD6, CHML, CHORDC1, CHST10, CIAO1, CIAPIN1, CITED2, CLDN8, CLN3, CLN6, CLPB, CLPTM1L, CLSPN, CLYBL, CNOT2, CNTN2, COA4, COA7, COBL, COL5A2, COLEC12, COMMD4, COQ7, COQ8A, COQ9,
CPAMD8, CPSF6, CPT1A, CPT2, CREB3L4, CRISPLD2, CSMD1, CSPG5, CSTF2, CSTF3, CTPS1, CYB561A3, CYB5D2, CYREN, DAG1, DBNL, DCAF13, DCAF16, DCAF6, DCBLD2, DCLRE1B, DCLRE1C, DCTPP1, DCUN1D5, DDC,
DDX18, DDX20, DDX23, DDX39A, DDX46, DDX56, DGAT2, DGCR8, DHFR, DHX29, DHX33, DHX36, DHX9, DIDO1, DIMT1, DIPK2B, DKC1, DLAT, DLG1, DMAC1, DNA2, DNAAF2, DNAJA1, DNAJB1, DNAJC11,
DNAJC5, DNMT1, DOCK7, DPH2, DPP3, DPYSL3, DRC9, DROSHA, DSEL, DSN1, DTD1, DTYMK, DYNLL1, E2F1, E2F2, E2F4, EARS2, ECHS1, EFHC2, EFTUD2, EHMT2, EIF2B1, EIF2B5, EIF3B, EIF4G1,
EIF5AL1, ENO1, EPHA10, EPHA7, ERVMER34-1, ESCO2, ESRP2, ETFB, ETV1, EWSR1, EXO1, EXOSC2, EXOSC6, FADS2, FAH, FAIM, FAM111B, FAM13A, FAM13B, FAM177B, FAM216A, FAM217B, FAM32A, FAM53C, FAN1,
FANCB, FANCI, FANCL, FASTKD1, FASTKD4, FASTKD5, FBXO9, FDX1, FEN1, FERMT1, FIGNL1, FIRRM, FITM2, FIZ1, FLAD1, FOLH1, FOXD4, FOXRED1, FOXRED2, FPGT, FTSJ3, FUBP1, FUS, FZD9, G3BP1,
G6PC3, GABPB1, GAPDH, GART, GASK1B, GATD1, GATD3, GCN1, GDAP1, GDF11, GEMIN4, GINS1, GINS2, GINS3, GINS4, GIT2, GLB1L2, GLE1, GLMN, GLYR1, GMEB1, GMNN, GNL3L, GNPDA1, GNPNAT1,
GPAM, GPAT4, GPATCH1, GPATCH4, GPER1, GPR63, GPR68, GRB10, GRHPR, GRIK1, GRPEL1, GTF2E1, GTF2H2C, GTF2I, GTF3C1, GTF3C2, H2BC4, H3-7, H3C13, HARS1, HCCS, HDHD5, HEATR3, HECTD2, HELLS,
HEMK2, HEXIM1, HGSNAT, HMBS, HMGCS2, HMOX2, HNRNPA2B1, HNRNPAB, HNRNPD, HNRNPH2, HNRNPM, HNRNPU, HOXA11, HOXB13, HSD17B10, HSPA12B, HSPA1B, HSPA4, HSPH1, HTR5A, HYAL2, HYAL3, HYDIN, IBA57, IFNAR1,
IFT81, IGSF9, IL17RB, IL1RN, IL36RN, ILF3, ING3, INTS2, IP6K2, IPO13, IPO4, IPO8, IPO9, IRGQ, ISLR, IVD, JPT1, KANSL1, KBTBD3, KBTBD8, KCNJ3, KCNK5, KDM1A, KDM2B, KDM4A,
KDM6A, KDM8, KIAA0586, KIAA0930, KIF20B, KLHL1, KNOP1, KNTC1, KRR1, KRTAP11-1, KXD1, L3MBTL2, LARS2, LAS1L, LDB2, LDHA, LDOC1, LETM1, LGALS8, LIM2, LIMA1, LMNB1, LMNB2, LOC100288966, LPCAT1,
LPCAT3, LRBA, LRIG1, LRP8, LRRC20, LRRC31, LRRN1, LSG1, LTN1, LTV1, LYN, MACIR, MACO1, MAK16, MANEA, MAP2K6, MAP7D3, MAPK10, MAPK1IP1L, MAPKAPK3, MAPRE2, MARCKSL1, MARK2, MARVELD2, MAST4,
MAX, MCM10, MCM3, MCM4, MCM5, MCM6, MCM7, MCRS1, MED11, MED17, MED24, MED31, METAP1, METTL1, METTL13, METTL8, MEX3A, MIPEP, MLXIP, MMS22L, MPDU1, MPG, MPHOSPH10, MPP2, MPV17L,
MRE11, MRM2, MRPL14, MRPL15, MRPL16, MRPL18, MRPS16, MRPS17, MRS2, MRTO4, MSL3, MTARC1, MTERF1, MTERF3, MTFP1, MTHFD1, MTMR1, MTREX, MUL1, MYBBP1A, MYO19, MYO5C, MYO6, NAALAD2, NAIP,
NAPEPLD, NASP, NAT10, NAT8, NCAPH, NCAPH2, NCBP1, NCOA5, NDC1, NDUFAF4, NDUFB4, NDUFS2, NEK1, NEK6, NEK8, NEMF, NETO1, NETO2, NF2, NFRKB, NFS1, NFYA, NHEJ1, NHLRC1, NIPAL1,
NIPAL3, NIPSNAP3A, NKRF, NLN, NLRP2, NME1, NOC2L, NOL10, NOL11, NOL6, NOL9, NOP16, NOP2, NOP56, NOP58, NOP9, NREP, NRIP1, NRP1, NUDT9, NUP153, NUP188, NUP35, NUP85, NWD1,
OAS3, OCLN, OPRK1, OR51E1, OR5AS1, ORC6, OSR2, OTUD6B, OTUD7B, PA2G4, PABPC5, PABPN1, PAG1, PAICS, PALMD, PALS2, PANK2, PARP1, PCDH11X, PCDH11Y, PCDHB5, PCDHGC3, PCGF3, PCMTD2, PCNA,
PCNX4, PCYOX1L, PDCD11, PDCD6, PDXP, PEG3, PES1, PFAS, PGAM5, PHAX, PHB1, PHF12, PHF14, PHF23, PIAS2, PIGM, PIGN, PIGW, PIK3R1, PIK3R3, PINX1, PITPNB, PKM, PKN2, PKP4,
PLA2G2A, PLCB4, PLCG1, PLK2, PLOD1, PLPP1, PMEPA1, PMPCA, PMVK, PODXL, POGLUT1, POLA1, POLA2, POLD2, POLD3, POLDIP2, POLE2, POLR1A, POLR1B, POLR1D, POLR1G, POLR2B, POLR2L, POLR3A, POLR3B,
POLR3H, POLR3K, POP5, PPAN-P2RY11, PPIF, PPIL1, PPME1, PPP1R10, PPP4R1, PPP5C, PPP6R3, PPY, PRAME, PRDM15, PRDX1, PRKAR1B, PRKCSH, PRKD1, PRMT3, PRMT5, PRMT9, PRPF31, PRPF38B, PSMC2, PSMC5,
PSMD1, PSMD2, PSMD3, PSME3, PSPC1, PTCD1, PTMA, PTPRR, PUDP, PUF60, PUS7, PUS7L, PYCR3, PYDC1, PYGO2, QRICH2, QSOX2, QTRT2, RAB17, RAB33B, RAB6C, RABIF, RAD50, RAD54L, RANBP1,
RANBP3L, RBFA, RBL1, RBM10, RBM12, RBM28, RBM4, RBM4B, RBM8A, RBMX, RCAN3, RCBTB2, RCC1, RCL1, RCOR1, RDH10, RDH12, RELCH, REPS2, RFC2, RFWD3, RFX3, RFXAP, RIC8A, RIMKLA,
RIMS1, RIPOR2, RLIG1, RLN1, RLN2, RMDN1, RNASEH2C, RNF138, RNF34, RNF43, RPAP2, RPGRIP1L, RPL7L1, RPP25L, RRM2, RRP1B, RRP36, RRP9, RRS1, RTL6, RUVBL1, RXYLT1, SAFB, SAMD13, SAMD15,
SAMHD1, SASS6, SCAF11, SCARB1, SCFD2, SEC23IP, SEH1L, SELENBP1, SELENOI, SELL, SEMA6A, SERBP1, SERPINA2, SETMAR, SF1, SF3B3, SF3B4, SFPQ, SFXN2, SFXN4, SH3RF1, SHMT1, SHQ1, SIGMAR1, SKIDA1,
SLC12A2, SLC16A7, SLC22A10, SLC22A3, SLC25A13, SLC25A19, SLC25A2, SLC25A21, SLC29A1, SLC30A10, SLC35A4, SLC35B2, SLC35B4, SLC35F5, SLC37A3, SLC38A3, SLC38A9, SLC39A8, SLC44A1, SLC44A2, SLC46A1, SLC4A4, SLC6A11, SLC6A6, SLC6A8,
SLC7A6, SLC9A3, SLITRK3, SLPI, SMARCAD1, SMARCC1, SMC1A, SMPDL3B, SNRNP25, SNRPB, SOX8, SP8, SPG7, SPOUT1, SPPL2A, SPRTN, SPTLC3, SRD5A3, SRPK1, SRRT, SRSF1, SRSF10, SRSF2, SRSF3, SRSF6,
SRSF7, SRSF8, SSBP2, SSBP3, ST7L, ST8SIA4, STARD7, STEAP1, STIP1, STK10, STX19, STXBP5L, STXBP6, SUFU, SUPT16H, SURF6, SUV39H1, SUV39H2, SV2C, SYNCRIP, SYSRN, SYT4, TACC3, TANC1, TARS3,
TCF19, TCP1, TCTA, TDG, TEX261, TFB2M, TFDP1, TFRC, TGIF2, TGM3, THEM4, THNSL1, TICRR, TIMCC, TIMM21, TIMM8A, TIMM8B, TIMMDC1, TK1, TLCD1, TLCD3A, TLL1, TMEM138, TMEM165, TMEM181,
TMEM184C, TMEM186, TMEM248, TMEM38B, TMEM45A, TMTC4, TNFRSF10D, TNFRSF19, TNFSF15, TOMM40, TONSL, TOP1, TOP2B, TOP3A, TP53RK, TPI1, TRA2A, TRA2B, TRAIP, TRIM25, TRIM28, TRIM68, TRIP13, TRMT10C, TRMT5,
TRMT6, TRMU, TRNT1, TRPS1, TSLIG3B, TSPYL4, TSR1, TSR2, TTF2, TTLL11, TTLL12, TTPAL, TUBA1A, TUBA4A, TUBB, TUBB4A, TUBB4B, TUBG1, TUBGCP5, TULP4, TXLNG, TXNRD2, TYMS, TYW2, U2AF2,
UBA1, UBAP2, UBAP2L, UBB, UBE2G2, UBE2V1, UBIAD1, UBP1, UBTF, UCK2, UGT2B10, UGT2B11, UGT2B15, UGT2B17, UGT2B4, UHRF1, UMPS, UPF2, UPF3B, URB1, URB2, URGCP, USP14, USP45, UTP11,
UTP15, UTP20, UTP25, UTP3, UTP4, VARS1, VARS2, VCP, VPS72, VWA2, WASF1, WDHD1, WDR3, WDR35, WDR36, WDR46, WDR6, WDR77, WWP2, XAF1, XPNPEP3, XRCC2, YTHDC2, YTHDF2, YY2,
ZBED1, ZBTB43, ZC3H18, ZC3HAV1, ZFTA, ZFX, ZMPSTE24, ZMYM4, ZMYND8, ZNF107, ZNF124, ZNF180, ZNF287, ZNF320, ZNF326, ZNF367, ZNF41, ZNF45, ZNF480, ZNF525, ZNF544, ZNF587B, ZNF618, ZNF638, ZNF66,
ZNF726, ZNF736, ZNF738, ZNF761, ZNF765, ZNF782, ZNF786, ZNF790, ZNF813, ZNG1C, ZNG1E, ZNRF3, ZSWIM5, ZWINT

Gene set: GSE115395 2 V 4 ENZALUTAMIDE HUMAN
Study: GSE115395
